# AZD-7648_A-172

Organism: Homo sapiens
Source: Harmonizome dataset Tahoe Therapeutics Tahoe 100M Perturbation Atlas
Set type: drug perturbation
Association: gene-drug perturbation associations by differential expression of gene following drug perturbation
Measurement: gene expression by RNA-seq

AZD-7648 perturbation in A-172 cell line (Tahoe Therapeutics)

Increased expression (100):
MT2A DCBLD2 HSP90AB1 HNRNPA2B1 CD44 PODXL TRIO AKAP12 HSP90AA1 PLAT TPM3 MYH9 ASPH PRRC2C BHLHE40 FLNB ITGA2 HDAC9 B2M RPS3 MSN PLOD2 SPTBN1 CENPF STAT1
DST CALM1 LDHA TAPBP PTPN14 NFE2L1 SET TMSB4X EIF4G2 SEPTIN9 NPM1 FSTL1 SRRM2 CDH13 HNRNPH1 MAP1B PBX3 MPRIP IGFN1 RPS6 CALM2 CDK6 SPDL1 PFN1 RUNX1
FAM107B HSPA8 SMC4 RPL37A ANKRD11 NUCKS1 APP RAI14 HIVEP3 SON TLN1 POTEF GPRC5A PALM2AKAP2 NDRG1 HNRNPU MAP4K4 OAS3 LAMC1 EZR ALCAM PPP1R15A SQSTM1 NAP1L1 SPTAN1
GOLGB1 MB21D2 HIVEP2 SMAD3 EIF2AK2 DNAJC5 DSPP FLNA RHOBTB3 ITGA3 MKI67 RPS8 TLE4 RPS2 RPL36 ITGB1 ANO6 MCFD2 GBE1 EIF3A PRPF40A MYL6 GLIS3 APLP2 FAT1

Decreased expression (100):
HSPA5, IGFBP3, LOX, SPARC, VIM, ABI3BP, ADAMTS6, FN1, DLG1, THBS2, FBN1, COL1A2, S100A6, RABGEF1, SEMA5A, COL8A1, SUCNR1, COL5A2, P4HA2, SORBS2, MRPS6, HLA-C, SOD2, TPT1, INSIG1,
LOXL2, FTH1, RPS24, ZFP36L1, SLC5A3, LIMS1, ANKIB1, SERPINE2, AUTS2, SLC39A11, GFPT1, ZC3HAV1, ERO1A, CSTB, LMAN1, SDK1, SH3BP5, SEC31A, CTSD, PIK3C2A, TNS3, KCNQ5, COL6A1, BSG, GNB1,
BTG1, TMEM123, AFF4, MMP12, ZNF207, MARCKS, OGA, MEIS2, CANX, SLC38A1, TMSB10, TUBB, KIFAP3, RHOQ, MSI2, HLA-B, SLC25A37, CLIP2, HLA-E, PAFAH1B1, S100A4, WDFY1, CKAP4, PHLDA1, IRF2BP2,
WSB1, CD109, VDAC1, SPAG9, BMPR2, VKORC1, RNF216, INVS, GNAS, DHRSX, SAMD9, ARF1, PJA2, S100A10, HM13, FGF13, ZBTB7C, PXDN, NT5C2, UBC, ABCA1, GTF2IRD1, TPST1, CBFA2T2, CELSR1
